# pentoxifylline-2127

Organism: Homo sapiens
Source: Harmonizome dataset CMAP Signatures of Differentially Expressed Genes for Small Molecules
Set type: small molecule perturbation
Association: gene-small molecule associations by differential expression of gene following small molecule perturbation
Measurement: gene expression by microarray

Increased expression (100):
- ABCA3 (ATP binding cassette subfamily A member 3)
- ACOT11 (acyl-CoA thioesterase 11)
- ADCY6 (adenylate cyclase 6)
- ALDH4A1 (aldehyde dehydrogenase 4 family member A1)
- ARHGEF11 (Rho guanine nucleotide exchange factor 11)
- ARNT (aryl hydrocarbon receptor nuclear translocator)
- AURKA (aurora kinase A)
- B4GALT1 (beta-1,4-galactosyltransferase 1)
- BCR (BCR activator of RhoGEF and GTPase)
- BTG2 (BTG anti-proliferation factor 2)
- BTN2A1 (butyrophilin subfamily 2 member A1)
- CABYR (calcium binding tyrosine phosphorylation regulated)
- CLN6 (CLN6 transmembrane ER protein)
- CNOT4 (CCR4-NOT transcription complex subunit 4)
- COBL (cordon-bleu WH2 repeat protein)
- COL6A2 (collagen type VI alpha 2 chain)
- CPT1A (carnitine palmitoyltransferase 1A)
- CSF2 (colony stimulating factor 2)
- CUL7 (cullin 7)
- CYLD (CYLD lysine 63 deubiquitinase)
- DGCR11 (DiGeorge syndrome critical region gene 11)
- DYRK2 (dual specificity tyrosine phosphorylation regulated kinase 2)
- DZIP1 (DAZ interacting zinc finger protein 1)
- EFNA1 (ephrin A1)
- ERMAP (erythroblast membrane associated protein (Scianna blood group))
- ESRRA (estrogen related receptor alpha)
- FASTKD2 (FASTK mitochondrial RNA regulator 2)
- FGF1 (fibroblast growth factor 1)
- FGFR1 (fibroblast growth factor receptor 1)
- GIT1 (GIT ArfGAP 1)
- GPC4 (glypican 4)
- HNF1B (HNF1 homeobox B)
- HOOK1 (hook microtubule tethering protein 1)
- ICA1 (islet cell autoantigen 1)
- IFI44L (interferon induced protein 44 like)
- IFIT3 (interferon induced protein with tetratricopeptide repeats 3)
- IL6ST (interleukin 6 cytokine family signal transducer)
- JAK2 (Janus kinase 2)
- JUND (JunD proto-oncogene, AP-1 transcription factor subunit)
- KIAA0232 (KIAA0232)
- KRIT1 (KRIT1 ankyrin repeat containing)
- LYPD3 (LY6/PLAUR domain containing 3)
- MCCC2 (methylcrotonyl-CoA carboxylase subunit 2)
- MDFI (MyoD family inhibitor)
- MFGE8 (milk fat globule EGF and factor V/VIII domain containing)
- MIIP (migration and invasion inhibitory protein)
- MR1 (major histocompatibility complex, class I-related)
- NFKBIL1 (NFKB inhibitor like 1)
- NOL12 (nucleolar protein 12)
- NUP50 (nucleoporin 50)
- PCSK7 (proprotein convertase subtilisin/kexin type 7)
- PDK3 (pyruvate dehydrogenase kinase 3)
- PDLIM4 (PDZ and LIM domain 4)
- PDLIM7 (PDZ and LIM domain 7)
- PHF1 (PHD finger protein 1)
- PHTF2 (putative homeodomain transcription factor 2)
- PIDD1 (p53-induced death domain protein 1)
- PLK3 (polo like kinase 3)
- PNISR (PNN interacting serine and arginine rich protein)
- PPARD (peroxisome proliferator activated receptor delta)
- PPP1R10 (protein phosphatase 1 regulatory subunit 10)
- PTPRR (protein tyrosine phosphatase receptor type R)
- RAI2 (retinoic acid induced 2)
- RARRES2 (retinoic acid receptor responder 2)
- RBM4 (RNA binding motif protein 4)
- RPL23AP32 (ribosomal protein L23a pseudogene 32)
- RREB1 (ras responsive element binding protein 1)
- RUNX1-IT1 (RUNX1 intronic transcript 1)
- SAMSN1 (SAM domain, SH3 domain and nuclear localization signals 1)
- SCD (stearoyl-CoA desaturase)
- SEC63 (SEC63 protein translocation regulator)
- SENP6 (SUMO specific peptidase 6)
- SH3TC2 (SH3 domain and tetratricopeptide repeats 2)
- SLC19A1 (solute carrier family 19 member 1)
- SLC29A2 (solute carrier family 29 member 2)
- SLC35C1 (solute carrier family 35 member C1)
- SLC48A1 (solute carrier family 48 member 1)
- SLC7A1 (solute carrier family 7 member 1)
- SMAD5 (SMAD family member 5)
- SMG6 (SMG6 nonsense mediated mRNA decay factor)
- SMPD2 (sphingomyelin phosphodiesterase 2)
- STX2 (syntaxin 2)
- SYCP2 (synaptonemal complex protein 2)
- TAB1 (TGF-beta activated kinase 1 (MAP3K7) binding protein 1)
- TAF1C (TATA-box binding protein associated factor, RNA polymerase I subunit C)
- TBCD (tubulin folding cofactor D)
- TCTN1 (tectonic family member 1)
- TIMM50 (translocase of inner mitochondrial membrane 50)
- TJAP1 (tight junction associated protein 1)
- TLR2 (toll like receptor 2)
- TNFRSF25 (TNF receptor superfamily member 25)
- TOP3B (DNA topoisomerase III beta)
- TRAFD1 (TRAF-type zinc finger domain containing 1)
- TRIM29 (tripartite motif containing 29)
- TTLL7 (tubulin tyrosine ligase like 7)
- UAP1L1 (UDP-N-acetylglucosamine pyrophosphorylase 1 like 1)
- ZER1 (zyg-11 related cell cycle regulator)
- ZNF10 (zinc finger protein 10)
- ZNF580 (zinc finger protein 580)
- ZNF609 (zinc finger protein 609)

Decreased expression (98):
ACADS ACTG2 ANKRD40 APH1B BCL11B BGLAP CACNA2D2 CCDC106 CCNJL CCNT1 CD70 CD82 CDK3 CIDEC CLCN6 CLEC2B CLSPN CNTNAP3B CYP20A1 CYP27A1 DEAF1 DNAJC17 DNAJC28 DNAJC3 EDAR
ELOVL4 EN1 ENTPD5 EPHB6 FMO4 FPGS FSD1 FUT1 GALK1 GFPT2 GPRASP1 H1-6 H3C8 HERC3 HMGB3P1 HS1BP3 HYMAI IFT54 IL1RAPL2 IREB2 JAM3 KCNJ12 LMNB1 LOC257152 LRP2
LY96 MAP3K2 MPI NFIX NPFFR1 NPY1R NT5M NUDT11 NXPH4 OLFML2A ORAI3 PHC1 PKD1L1-AS1 PLCB3 PLCG2 POLH PPDPF PRSS22 PRSS53 QSER1 RAB3A RAB3IL1 RAP1GAP2 RIN1 RNF2
RPS17P5 SAMD9 SCARA3 SIRT2 SLC12A8 SMA4 STAC STEAP4 TAF4B TCN1 TEAD3 TNFSF12 TRAF2 TRIM45 TSKU TUBA3D WDR18 XPNPEP3 ZC2HC1C ZNF32 ZNF606 ZNF84 ZNF862
